Gene list: Stannous Fluoride-90 mg/kg in Water-Rat-Kidney-5d
Species: Rattus norvegicus
Database: Enrichr library DrugMatrix
Set type: genes differentially expressed in rat or human cells and tissues after a compound
Resource: https://ntp.niehs.nih.gov/drugmatrix/

Up-regulated or higher (334):
Vmp1 Fahd2a PTHR1 Fbp1 Lcn2 Ifngr1 Slc22a18 Fbxo9 Plcg1 Rnf10 Rhcg Cbs Tmem150a Haao Gucy1b2 Wbp1l Sdhb Nedd4l Stmn1 Serp1 Fmo1 Psma6 Slc6a18 Jmjd1c Rbbp7
LOC302085 Uba2 Gclc Baiap2 Atp5mc3 Nit1 Khk Sumo3 Pah Cpeb4 Tmem256 Notch2 Tns1 Ppp2ca C5h1orf210 Tmem252 Slc25a33 Gpx3 Usp20 Cstb Eef2 Bag3 Wbp2 Bckdk Gda
LOC120101643 Ppp1r14a Pnpla2 LOC685548 Lage3 Herpud1 Retsat Timcc Epcam Tollip RGD1564906 Mmp11 Tmem39b Arl2bp Slc12a2 Rps3a Ppfia4 Mesd Aifm1 Atf6b Ubald1 Snx5 Ezr Prph Cdhr5
Nsmce2 Alad Calm3 Cmtr1 Copa Fh Gstp1 Rela Cyp51 Napa Chd7 Cdkn1a Snx14 Rin2 Gar1 Ltap1 Upp1 Dhrs11 Ube2z Psmb3 Psme4 Ahcy Eef1b2 Mat2b Rab11a
Hmgn1 Dab2ip Clk4 Pyroxd2 Usp2 Fth1 Nploc4 Rock2 Araf Eif2s1 Bex3 Psmc1 Tnfrsf12a Tln1 Camta2 Samm50 Mgat4b Dpp4 Srsf5 Trpc4ap Glrx3 Ammecr1l Anpep Amfr Dusp3
Mrpl43 Akap17a Kiaa1191 Hspa4 Fam120a Slc22a12 Rpl6 Rab17 Gramd1b Rdh10 Acaa1b Grn Sptbn1 Slc7a12 Glyr1 Srxn1 Hspbap1 Atp5mc2 C1qb Tmlhe Kmt2b Srrm2 Emc3 Wsb2 Rmdn3
Daam1 Rpl32 Gdf15 Coa5 Acads Fbxw5 Thnsl2 Igfbp5 Cxcl10 Swi5 Acox1 Hmgcs1 Rps17 Arid2 Zeb1 Ube2b Col4a1 Myh9 Stat3 Stk10 Optn Lrp2 Ephx1 Ctbp1 Rps15
Emc10 Akr7a3 Map2k1 Utp3 Trak1 Rhoc Papss2 Actl6a Sparc Fhl1 Epb41l5 Arfgap3 Crem Akr1a1 Pbld1 Fcgrt Atp6v1c1 Pccb Ggh Ddc Uso1 Rapgef5 Ldhd H1f0 Sod1
Slc22a2 Hnrnpa1 Vdac2 Mtarc2 Lenep Fgl2 Lrrfip1 Bsg Rpl10 Krt7 Sertad1 Tst Odc1 Pck1 Necap1 Rps6 Hpcal1 Spsb1 Klf9 Slc17a5 Cldn3 Slc7a7 Gsta2 Rbm8a Nfib
Cib1 Rb1 Minpp1 Prkag1 Anp32e Cdc50a Slc2a5 Slc37a4 Macroh2a1 Mgp Col18a1 G6pc1 Cox18 Xylb Echs1 Hopx Slc19a1 Tfrc Popdc2 Cyb561 Cops4 Ldha Snx3 Lrpap1 Per1
Anxa1 Cfl1 Kdelr1 Irak2 Nop53 Pdia3 Mif Hspe1 Nme1 Slc3a1 Cox5a Ccn2 Psma5 Atp6ap2 Dcph1 Aadat Aspg Resf1 Cipc Igsf11 Ccdc47 Chst10 Slc66a2 Tsc22d3 Prelid1
Nat8f3 Rpl39 Cotl1 Ap2m1 Ccng1 Msrb1 Rnf19a Psmb7 Rpl10a Lamtor1 C1qc Eif4a1 Btbd2 Use1 Ndufa3 Gss Tmem14c Anxa5 Tpt1 Tsc22d1 Rarres2 Tcp1 Cdk19 Tsku Cox7b
Cxcl16 Adam15 Slc6a8 Acadm Cryab Sert1 Tnfrsf9 Nherf1 Cp Ethe1 Dusp11 Slc4a4 Ppcs Man2c1 Armcx3 Enpep Dao Lamtor2 Cyb5a Pgam1 Hypk Htra1 Gstt3 Copz1 Ndufb10
Cdv3l1 Fkbp5 Furin Tdrd3 Rps10 Dsp Ybx1 Fam107b Wdr1

Down-regulated or lower (266):
Acaa2, Acsm2, Acy1, Adamts1, Adi1, Adora3, Agxt2, Akap4, Akr1b1, Aldh6a1, Ankib1, Ankrd13c, Apcs, Arf4, Arl8b, Atp1b1, Atp5f1a, Atp5f1c, Atp5f1d, Atp5mc1, Atp5mf, Atp5pb, Atp5po, Atp6v0e2, Atp6v1a,
Atp6v1f, Atrnl1, Babam2, Banf1, Bcl7c, Bkgd, Bola3, Bpgm, Btg2, Calb1, Calml4, Camk2n1, Ccdc126, Ccl2, Ccl6, Cd63, Cdc42, Chchd3, Chmp5, Chordc1, Churc1, Ciao2b, Cisd1, Cmbl, Col4a5,
Comt, Coprs, Cops6, Cops9, Cryz, Csde1, Cth, Ctsh, Ctsl, Cxcl12, Cxxc5, Cycs, Cyp4a8, Dcxr, Ddit4l, Ddx24, Defb1, Dhtkd1, Dlat, Dnpep, Dpp7, Dram2, Dusp2, Dusp7, Dync1i2,
Eci3, Egf, Esd, Eva1b, Faap24, Fah, Fbln5, Fem1b, Fmo3, Fn3k, Folr1, Fos, G0s2, Gabarap, Gchfr, Gclm, Gdi2, Gfm1, Glmp, Glod5, Glul, Grhpr, Gsta3, Hadh, Hao2,
HIAT1, Hoga1, Hpgd, Hrg, Hsbp1, Hsd11b2, Hspa8, Iah1, Ibsp, Id3, Immt, Inhbe, Inmt, Inpp5b, Itm2c, Jun, Kcna2, Kgd4, Kmo, Kmt5a, Lactb2, Lamp2, Laptm4b, Ldhal1, LOC103690178,
LOC690109, Lyplal1, Maged2, Map4k3, Marcks, Mdh2, Mmp2, Mpc1, Mrpl15, Mrpl16, Mrpl18, Mrpl3, Mrpl41, Mrps23, Mrps25, Mrps33, Mrps5, Mtch2, Mtmr2, Mtx2, Ndrg1, Ndufa5, Ndufb11, Ndufb7, Ndufb8,
Ndufs2, Nfe2l2, Ninj1, Nipsnap1, Nlgn2, Nme2, Nnt, Nptxr, Nrep, Nsmaf, Nudt4, Nudt7, Ola1, Osgin1, P4hb, Pabir1, Pacc1, Palm2akap2, Papola, Papolb, Park7, Pcbp1, Pcolce, Pdzk1ip1, Pecr,
Pef1, Perp, Pgap6, Pgcka1, Pgk1, Pgrmc2, Pklr, Pld2, Pnrc1, Pole4, Polr2f, Pop5, Ppfibp1, Ppp1r1a, Prdx1, Prdx2, Prpsap2, Prr14, Psma1, Psph, Ptpa, Puf60, Rab5if, Rdh16, Rida,
Rnasek, Rnf128, Rnf130, Rps11, Rps19, Rps20, Rps8, Rpsa, Rsl1d1, S100a4, Sars1, Sdhd, Selenof, Selenop, Serf2, Sft2d1, Skap2, Slc22a1, Slc25a25, Slc25a30, Slc25a4, Slc40a1, Smad5, Snrnp27, Snx2,
Sostdc1, Spcs3, Spp2, Suclg1, Tacr1, Tardbp, Tceal8, Tceal9, Tff3, Tgoln2, Thada, Thap4, Timm23, Timm8a1, Tmed7, Tmem204, Tmem230, Tmem9b, Tnfsf12, Trappc13, Trappc2, Trappc5, Trir, Tspan12, Tubb4b,
Txn1, Txnip, Ubl3, Ubxn6, Ugdh, Uhrf2, Umod, Uqcrc2, Uqcrh, Vdac3, Vegfa, Vps29, Vps51, Washc3, Zfp36, Zfp36l1
